# CLEC2A

Organism: Homo sapiens
Source: Harmonizome dataset LINCS L1000 CMAP CRISPR Knockout Consensus Signatures
Set type: gene perturbation
Association: gene-gene associations by differential expression of gene A following perturbation of gene B
Measurement: gene expression by L1000 assay

C-type lectin domain family 2 member A (NCBI Entrez Gene Database, 387836)

Increased expression (250):
DKK1, NCOA3, KYNU, NEBL, CXCL8, PRKCA, EPCAM, TFPI, TSPAN8, CXCL12, ACTA2, C7, GNAS, SSBP2, HOMER1, SERPINA1, SLPI, DLK1, PLLP, PCDH9, ALB, MT1F, MMP7, BAMBI, GABRP,
F2RL1, AK4, TM4SF1, PEG3, ABCA8, DEFB1, RNASET2, VNN1, CRABP1, CFI, ABLIM1, ROBO1, UGT2B28, ARID4A, SOBP, DCN, CLDN8, AKAP12, GPX2, MAL, PITX3, AQP3, MVP, MYH11, ACAA1,
MT1H, IL1R1, DPYSL3, CLDN10, MT1HL1, F3, KRT23, DAXX, KCNJ16, FBLN5, MARCKSL1, AKR1C2, SLC2A10, AKR1C3, SERPINA5, PAPSS2, TUBB2B, SGK1, ACTG2, NLGN4X, COLEC11, S100A10, MTUS1, ASS1, FOXG1,
S100P, ANXA1, PADI2, SORL1, PAH, HYAL1, APOH, FAM171A1, C3, HSPA1A, PHYH, PSMA7, CCN2, NT5E, HS2ST1, OXTR, COX5A, ANK2, RIPK2, MT1G, LYZ, RARRES1, G0S2, EGR2, MAOB,
HSD17B2, THBS2, RRAGD, IDH2, RGS10, AKR1B10, IFRD2, GUCY2C, TNFAIP3, CLTB, F5, ZBTB10, CYP4F3, MT2A, PHLDA1, PLN, DKK3, SPINK1, GBP2, ADD3, LCN2, MAGEA3, FABP7, MUC5AC, AOX1,
FLRT3, PRKD3, SLC6A14, ALDH7A1, LGALS13, WFDC1, SRPX, MT1X, LMO2, ETFB, SLC4A4, VNN2, EPB41L4B, COX4I1, DOK5, ZIC1, PCSK1N, C5AR1, GIMAP6, MME, OPHN1, CFH, IL32, GMDS, FZD1,
GRAMD1C, FILIP1L, PTPRN2, EDN1, IFIT1, TRPS1, LY75, CLIC5, RRAS2, ALDH1A3, CDKN1A, HTRA1, HSPD1, TRIM29, ALDH3B1, AFP, COL14A1, LRRN3, UMOD, IER3, MKNK2, ALDOB, MSLN, KARS1, CYP4B1,
SLC12A2, SCGB2A1, ELF5, PEBP1, QPRT, WWTR1, NIBAN1, CCDC6, LIPG, RELN, EHHADH, MGP, SP100, PDGFRA, GCH1, AKR1C1, SAT1, NFIB, NPHS2, TUBB2A, STEAP1, NR2F2, SELL, SLC35G2, PABPC3,
SRPX2, ELF1, LEPROT, PDIA3, GNG5, FGB, SUPV3L1, ATF3, LMCD1, CSPG5, TGFBR3, CLEC2B, RASL11B, IFI44, P2RX5, SLC67A1, EDN3, PROM1, PCOLCE, HPD, C1RL, ITIH2, LINC00623, CDH1, NAB1,
BPHL, TRAF4, ABHD2, ISG15, ADGRL2, CSGALNACT1, MYO1C, TSPAN1, MRPL19, CCNA1, LZTS3, TCF21, MPC1, MBD2, FAIM, GSTT1, CTSS, SPATA2L, CP, BDH2, TCIM, TCF7, NHS, PLEKHA1, TESC

Decreased expression (248):
CD320, FIS1, RAB38, TPSAB1, JCHAIN, GPX1, GJA1, ENPP2, FAM3C, LDOC1, CA12, CD9, TMEM106C, FASN, TLK2, CEBPA, CAMK1, NXN, SMYD3, BSG, ANKRD10, F13A1, DUSP5, MAP7, AKR1B1,
SERPINB2, MET, RPS4Y1, SLC39A6, EML3, CXCL13, RACGAP1, PTN, ITGA7, TIMP3, RNASE1, SKIC2, ELOVL5, KCTD5, SLC16A1, HOXB2, FKBP11, PYGL, TRRAP, GPNMB, CAV1, PRUNE1, CENPU, TIMM13, CNPY3,
LRIG1, CPB1, KDM5D, KRT14, RAMP1, COL4A5, RHOB, AP5M1, SMAD7, SFTPB, PLA1A, TNFRSF14, P4HTM, B4GALT3, SCAF11, RAPSN, WASF1, EIF1AY, IL18, TNS3, AMDHD2, KRT6A, CNN3, FCER2, HOXB6,
GABBR1, SLC6A8, REG3A, SLURP1, TFF3, EFNB2, ADAM9, CCDC92, PMP22, FAM117A, SRC, NUSAP1, RERE, MEA1, CXCL9, TLN1, EREG, TPST2, PENK, CREB1, CST7, NETO2, BPGM, HLA-DPA1, TM7SF2,
MYB, HMG20B, CENPM, ARID1A, PRKAR2B, COXFA4L2, KLHDC2, TCEAL9, FGFR1, MMP1, ARHGEF12, RXRA, MAD2L1, BASP1, BST2, COG7, REG1A, CXCL11, THAP12, BANK1, LIMA1, PFKM, PILRB, PEX6, NPTN,
SPARCL1, CIT, PJA1, DGS2, TRIM37, RIT1, SUB1, PPM1A, KIAA0930, TBC1D9, SLC30A1, BTBD2, ESR1, FAAH, YME1L1, MICALL1, FAM13A, TGFB1, ALDH2, ERBB3, CD81, GALNT1, TMEM259, TENT5C, SH3GLB2,
MIOS, UBAP2L, LGALS8, GCLC, PTK2B, PLD3, PGGHG, CST6, FBN2, TSPAN13, TOP2A, MYCN, LSP1, SEPTIN10, SCUBE2, MAGEB2, GPR88, DLG1, CIDEA, CPSF4, PMF1, EIF4G3, BEX1, TCF4, PRPF3,
CRCT1, NPY, KANK2, ZBTB18, SLC16A6, PLVAP, PPM1B, FAM30A, ALDH3A2, FABP6, FBXO11, DNMT1, REG1B, GTF2A2, SLC1A3, CCL2, CLIC4, GLUL, PTPN13, NNMT, GDE1, TGM3, SLC29A1, PSMD10, NRGN,
TSPAN9, SERPINB3, TCTA, APMAP, LAMP2, CLGN, GUCY1B1, RNH1, SCGB1D2, CDKN3, SMARCA4, YEATS4, GLA, MPC2, AKR7A2, DKFZP586I1420, HDHD5, FRS2, KIF20A, PRC1, CCNB2, TIMM44, FCGR2B, C1QA, BCAT2,
SPON2, RPS6KA5, CD34, UBL3, MPRIP, KIDINS220, PTK7, POLR2L, ATP13A3, CHN1, SERPINB8, RNF19B, OPN3, APLP2, MCOLN1, RBX1, SIAH2, PLIN1, TSKU, NISCH, PLCB3, EZH2, GNG10

Link: https://ncbi.nlm.nih.gov/gene/387836
